CPC020 PC3 6H-BRD-A93393712-10.0
Homo sapiens, Enrichr library LINCS L1000 Chem Pert

Set type: genes differentially expressed after treatment with a drug or compound
Resource: https://clue.io/

Up-regulated or higher (59):
TRAPPC3, TNK2, SOX11, EP300, MAPRE3, ALDH3A2, WASHC3, ANKRA2, MELK, FN1, ALDOB, ANKRD12, ANXA2P1, FLNA, SYNGR3, NREP, DTL, AKAP8L, ASRGL1, BSPRY, CLEC16A, AAGAB, FH, ARHGAP12, CCL25,
RFC5, ADAMTS2, FLT1, DICER1, IGHM, SMC1A, HSPG2, CD81, HSP90B1, REEP4, RITA1, HSPH1, CASKIN2, CAPRIN1, STIMATE, CTSS, CCR3, CCKAR, CRBN, KIAA0753, AMZ2, ATP6V1E1, ANXA2P2, CLN3, ERLIN1,
PTK2B, BTN3A3, ADH5, NOSIP, ARHGDIA, PKLR, TSPAN3, AKAP9, CEP97

Down-regulated or lower (37):
- ALG6 (ALG6 alpha-1,3-glucosyltransferase)
- ARID5B (AT-rich interaction domain 5B)
- ATF1 (activating transcription factor 1)
- ATP2B1 (ATPase plasma membrane Ca2+ transporting 1)
- ATXN2L (ataxin 2 like)
- BMAL1 (basic helix-loop-helix ARNT like 1)
- CCT8L2 (chaperonin containing TCP1 subunit 8 like 2)
- CCZ1 (CCZ1 vacuolar protein trafficking and biogenesis associated)
- CLN8 (CLN8 transmembrane ER and ERGIC protein)
- COPS7B (COP9 signalosome subunit 7B)
- COPS8 (COP9 signalosome subunit 8)
- DDX3X (DEAD-box helicase 3 X-linked)
- DLEC1 (DLEC1 cilia and flagella associated protein)
- DNASE2 (deoxyribonuclease 2, lysosomal)
- DRD2 (dopamine receptor D2)
- EPB41L2 (erythrocyte membrane protein band 4.1 like 2)
- ETF1 (eukaryotic translation termination factor 1)
- EYA2 (EYA transcriptional coactivator and phosphatase 2)
- GPR161 (G protein-coupled receptor 161)
- GZMK (granzyme K)
- HLA-DMA (major histocompatibility complex, class II, DM alpha)
- HNRNPH3 (heterogeneous nuclear ribonucleoprotein H3)
- ID4 (inhibitor of DNA binding 4)
- IFT74 (intraflagellar transport 74)
- ITCH (itchy E3 ubiquitin protein ligase)
- ITPR1 (inositol 1,4,5-trisphosphate receptor type 1)
- LAMC3 (laminin subunit gamma 3)
- LHCGR (luteinizing hormone/choriogonadotropin receptor)
- LINC01565 (long independently transcribed non-coding RNA 1565)
- MAPKAPK2 (MAPK activated protein kinase 2)
- NUS1P3 (NUS1 pseudogene 3)
- PPP2R5D (protein phosphatase 2 regulatory subunit B'delta)
- PRL (prolactin)
- RECK (reversion inducing cysteine rich protein with kazal motifs)
- SPAG7 (sperm associated antigen 7)
- TMEM106C (transmembrane protein 106C)
- TRAPPC6A (trafficking protein particle complex subunit 6A)
